# BRD-K84924563_6-diazo-5-oxo-l-norleucine_SKM1_6.0_h_40.0_um

Organism: Homo sapiens
Source: Harmonizome dataset LINCS L1000 CMAP Signatures of Differentially Expressed Genes for Small Molecules
Set type: small molecule perturbation
Association: gene-small molecule associations by differential expression of gene following small molecule perturbation
Measurement: gene expression by L1000 assay

Increased expression (100):
- A2M (alpha-2-macroglobulin)
- AEBP1 (AE binding protein 1)
- ANPEP (alanyl aminopeptidase, membrane)
- ARL4C (ARF like GTPase 4C)
- ARNT2 (aryl hydrocarbon receptor nuclear translocator 2)
- AUTS2 (activator of transcription and developmental regulator AUTS2)
- CA2 (carbonic anhydrase 2)
- CALM3 (calmodulin 3)
- CAMK2N1 (calcium/calmodulin dependent protein kinase II inhibitor 1)
- CD74 (CD74 molecule)
- CD9 (CD9 molecule)
- CELSR1 (cadherin EGF LAG seven-pass G-type receptor 1)
- CERK (ceramide kinase)
- CES2 (carboxylesterase 2)
- CFB (complement factor B)
- CHEK2 (checkpoint kinase 2)
- CHST15 (carbohydrate sulfotransferase 15)
- CLDN3 (claudin 3)
- COLEC12 (collectin subfamily member 12)
- CPB1 (carboxypeptidase B1)
- CPE (carboxypeptidase E)
- CRABP2 (cellular retinoic acid binding protein 2)
- CTNND1 (catenin delta 1)
- CXCL10 (C-X-C motif chemokine ligand 10)
- CXCL9 (C-X-C motif chemokine ligand 9)
- DLK1 (delta like non-canonical Notch ligand 1)
- DPYSL3 (dihydropyrimidinase like 3)
- EPAS1 (endothelial PAS domain protein 1)
- EXT1 (exostosin glycosyltransferase 1)
- EZR (ezrin)
- FABP4 (fatty acid binding protein 4)
- FBXO21 (F-box protein 21)
- FHL1 (four and a half LIM domains 1)
- FLT1 (fms related receptor tyrosine kinase 1)
- FN1 (fibronectin 1)
- GNAS (GNAS complex locus)
- GUCY1A1 (guanylate cyclase 1 soluble subunit alpha 1)
- H1-2 (H1.2 linker histone, cluster member)
- H3C10 (H3 clustered histone 10)
- HACD3 (3-hydroxyacyl-CoA dehydratase 3)
- IFRD2 (interferon related developmental regulator 2)
- IGFBP5 (insulin like growth factor binding protein 5)
- IPO13 (importin 13)
- ITM2C (integral membrane protein 2C)
- JUP (junction plakoglobin)
- KRT18 (keratin 18)
- KRT19 (keratin 19)
- KRT8 (keratin 8)
- LAMA4 (laminin subunit alpha 4)
- LPAR6 (lysophosphatidic acid receptor 6)
- MAN1A1 (mannosidase alpha class 1A member 1)
- MEST (mesoderm specific transcript)
- MFAP2 (microfibril associated protein 2)
- MN1 (MN1 proto-oncogene, transcriptional regulator)
- MYO1D (myosin ID)
- NID1 (nidogen 1)
- PAPSS2 (3'-phosphoadenosine 5'-phosphosulfate synthase 2)
- PBX1 (PBX homeobox 1)
- PLA2G4A (phospholipase A2 group IVA)
- PLCB1 (phospholipase C beta 1)
- PLCL1 (phospholipase C like 1 (inactive))
- POSTN (periostin)
- PTGIS (prostaglandin I2 synthase)
- PXDN (peroxidasin)
- PXN (paxillin)
- RARRES2 (retinoic acid receptor responder 2)
- RCBTB2 (RCC1 and BTB domain containing protein 2)
- RGCC (regulator of cell cycle)
- RGS5 (regulator of G protein signaling 5)
- RHOB (ras homolog family member B)
- RPS6KA2 (ribosomal protein S6 kinase A2)
- SCGB1D2 (secretoglobin family 1D member 2)
- SCGB2A1 (secretoglobin family 2A member 1)
- SCGB2A2 (secretoglobin family 2A member 2)
- SDC1 (syndecan 1)
- SDC2 (syndecan 2)
- SEMA3C (semaphorin 3C)
- SGK1 (serum/glucocorticoid regulated kinase 1)
- SHB (SH2 domain containing adaptor protein B)
- SLC24A3 (solute carrier family 24 member 3)
- SLC38A1 (solute carrier family 38 member 1)
- SLC38A2 (solute carrier family 38 member 2)
- SLC6A8 (solute carrier family 6 member 8)
- SNX7 (sorting nexin 7)
- SOWAHC (sosondowah ankyrin repeat domain family member C)
- SPON2 (spondin 2)
- SST (somatostatin)
- STK10 (serine/threonine kinase 10)
- SULF1 (sulfatase 1)
- TESK1 (testis associated actin remodelling kinase 1)
- TFAP2A (transcription factor AP-2 alpha)
- THBS1 (thrombospondin 1)
- THBS2 (thrombospondin 2)
- THY1 (Thy-1 cell surface antigen)
- TPM4 (tropomyosin 4)
- TRIB3 (tribbles pseudokinase 3)
- VEGFA (vascular endothelial growth factor A)
- VWF (von Willebrand factor)
- ZNF395 (zinc finger protein 395)
- ZNF91 (zinc finger protein 91)

Decreased expression (49):
- 1060P11.3
- AKAP7 (A-kinase anchoring protein 7)
- ANP32E (acidic nuclear phosphoprotein 32 family member E)
- ANXA5 (annexin A5)
- AP1S2 (adaptor related protein complex 1 subunit sigma 2)
- APOD (apolipoprotein D)
- ATP5MF (ATP synthase membrane subunit f)
- BASP1 (brain abundant membrane attached signal protein 1)
- BIRC3 (baculoviral IAP repeat containing 3)
- BST2 (bone marrow stromal cell antigen 2)
- CHPT1 (choline phosphotransferase 1)
- CLGN (calmegin)
- CTSH (cathepsin H)
- DDX3Y (DEAD-box helicase 3 Y-linked)
- DKK1 (dickkopf Wnt signaling pathway inhibitor 1)
- DNAJC12 (DnaJ heat shock protein family (Hsp40) member C12)
- ELOVL5 (ELOVL fatty acid elongase 5)
- EPHA3 (EPH receptor A3)
- GSTP1 (glutathione S-transferase pi 1)
- HLTF (helicase like transcription factor)
- HOPX (HOP homeobox)
- HPGD (15-hydroxyprostaglandin dehydrogenase)
- HSPB8 (heat shock protein family B (small) member 8)
- KRT10 (keratin 10)
- KYNU (kynureninase)
- LY75 (lymphocyte antigen 75)
- ME1 (malic enzyme 1)
- ME2 (malic enzyme 2)
- MMP7 (matrix metallopeptidase 7)
- MYO6 (myosin VI)
- NCBP2 (nuclear cap binding protein subunit 2)
- PCYOX1L (prenylcysteine oxidase 1 like)
- PLAC8 (placenta associated 8)
- PRAF2 (PRA1 domain family member 2)
- PRDX1 (peroxiredoxin 1)
- PSME2 (proteasome activator subunit 2)
- PTGDS (prostaglandin D2 synthase)
- RNH1 (ribonuclease/angiogenin inhibitor 1)
- RPS26 (ribosomal protein S26)
- SLC39A4 (solute carrier family 39 member 4)
- SORD (sorbitol dehydrogenase)
- SYNM (synemin)
- TCN1 (transcobalamin 1)
- TNC (tenascin C)
- TOP2B (DNA topoisomerase II beta)
- UCHL1 (ubiquitin C-terminal hydrolase L1)
- YKT6 (YKT6 vesicular SNARE protein)
- ZBTB18 (zinc finger and BTB domain containing 18)
- ZNF185 (zinc finger protein 185 with LIM domain)
